Silenced gene: FAM50B
Species: Homo sapiens
Database: CM4AI KOLF21J CRISPRi Gene Perturbation Atlas, Harmonizome

Up-regulated genes (197):
HMX3, LAMB3, B3GNT8, ZBTB24, AGFG1, FFAR2, NOP58, NRSN1, EZHIP, NOVA1, PTGS2, TLR6, TMEM217, RBFOX2, TNRC6B, KCNQ1, LOC107986837, RGS11, SURF1, CPLX1, NCKAP1L, DHODH, NUDT17, PTPRH, ASCL5,
CDHR4, KCNA1, H2AC1, MUCL1, SFTA2, OLIG3, TMCO2, GFI1B, P2RY6, MMP13, KCNF1, LY6K, TICAM2, OR51V1, FZD1, SLURP2, MC5R, FCER2, ERVV-2, PTGIR, OPTC, MUSK, MMP20, S100A5, HES3,
RXRA, TYROBP, RGSL1, F2RL3, IFT43, TNIP3, IGSF3, TM4SF1, SPATA31H1, GPR150, SYCP1, TAS2R41, BNIP5, RNF17, PCDHGB5, C17orf78, CDCP2, NKX6-2, IL1A, SHANK1, EDN3, FSHR, NEU4, LYSET, CGGBP1,
DAPL1, GRAP2, CD22, SLITRK6, CPO, LMX1A, H2BC1, ERFE, CX3CR1, LCN8, DDN, HRG, FGF9, SLC6A4, C1orf105, GPR179, PLAAT4, CACNG1, GPR50, CFH, MCEMP1, MPHOSPH8, ZFYVE16, FRG2C, SPAG6,
TEX53, SHCBP1L, OR13G1, IL31RA, SLC2A5, GLUD2, VXN, EXOC1L, PIK3R6, NLRP8, PPP1R3G, WFDC13, UROC1, FAM131C, ARMC12, TBC1D28, NRROS, CX3CL1, LRRK2, UMOD, IZUMO3, ZPLD1, C8orf74, LIPA, CD160,
SERPINB5, ADGRA1, RIMBP3C, MRM3, ABCB11, RPEL1, ABI3, GREM1, SERTM2, CSNK2A1, BCO1, PRR23A, CALN1, GC, C1orf202, GJB4, TAF1C, NT5C1B, SMIM23, TSPAN8, KCND3, FABP9, LPAR2, STX10, TWIST1,
SIN3B, JAML, PIWIL3, EPX, PRICKLE4, CSF3R, MS4A5, PROX2, SPRED3, LGI3, TBX20, SACK1A, ITGB2, C22orf42, MAP3K7CL, DMTN, USP26, CHRNA10, GPRASP3, NOTUM, NOTCH2NLB, MS4A1, UFC1, DHRS9, LGALS2,
JCHAIN, KRT222, DTHD1, IDI2, TLE6, MISP, TRIM55, TCN1, PRR12, LMNTD1, PATE2, CFP, FGF16, PCSK1, UMODL1, VWA7, RRAD, MYOM1, SLC4A9, MS4A13, LRRN4CL, HAND2
